Gene set: CPC013 MCF7 24H-BRD-K68202742 (trichostatin a)-10.0
Species: Homo sapiens
Database: Enrichr library LINCS L1000 Chem Pert
Set type: genes differentially expressed after treatment with a drug or compound
Resource: https://clue.io/

Up-regulated or higher (169):
ABCC6 ZC3H7B LETM1 DMTN KCNF1 ABCC3 PID1 DPM2 EDA CPNE6 NOX4 TLR5 CRH GNAI2 LEPR CTSS KAT8 CDKN2D ARHGDIA ENDOU DR1 NUP62 DTL NOTCH1 BHMT2
CACNA1D TAF7L ABCF3 AP1G2 COPS8 MTMR7 PMVK LINC00115 ENSA DNAJC15 BAX GADD45A SMC1A ZWINT CXCR6 CFH SLC17A7 TNFRSF25 ATP6V0A1 MAP2K2 CDK10 MRPL12 ADCYAP1 AOX1 ETV2
RASA1 MIA2 ST3GAL6 FAM168B NOP14-AS1 CACNA1F DCTD LIMCH1 NPAS2 EDEM3 GTF2H3 DST RAP2A COPS7B ZWILCH ADAM22 ATP6V0A2 ARID1A GALR2 MBNL2 ZNF862 RAB3GAP2 BDH2 B4GALT3 CLPX
DCUN1D4 KCNA3 CNPPD1 BEST2 ELP4 PTK2B HS2ST1 IFT122 ITGB4 HIC2 ATP6V0E1 PIN1P1 FZR1 VWA7 AURKA CLASP2 NBR1 C1QA CEP68 MT1G PPP6R1 FRS2 GNAI3 CALU BTN2A2
FAM174C APMAP EPHA3 GRM1 CDO1 GK CLDN18 PACSIN3 CCNA2 FBXO24 ARHGAP28 CCNA1 DDX52 CRYGB CXCL11 CA12 VCAM1 GRK6 ZNF91 HNRNPF ITGB3 LST1 COL1A1 CLU AVP
SLCO5A1 GSC2 KAT2B DHRS12 XK TIMP2 BAIAP3 P4HA2 DICER1 H2AX GUCY1B2 CCT6A CEP85 CHERP HMGXB4 KDM6A APOE PNP EP400 GP9 CRISP1 NR2F6 ANGPT2 APOOL SPP1
ECEL1 ADAM23 CCDC144A ALDH3A2 APBB2 RARB HAB1 GHR PLS1 SLC35B1 ATP6AP2 C1QB NCR3 EIF4ENIF1 DLGAP1 CHRDL1 SNHG20 ALAS1 MEIS3P1

Down-regulated or lower (182):
HADH, PIGB, TIMM17B, JPT2, MSH6, CTNND1, GPR161, ARHGAP25, MYL9, HLA-DRA, AOPEP, USP14, CNOT7, TOR4A, RPL18, B3GALT1, AMD1, CROCC, ZNF839, TMPRSS3, CLCA1, FGFR2, LINC00652, ZP2, CRYZ,
GRB10, ALX3, MNAT1, FERMT2, CA1, DAXX, ASMT, ARID4B, ZNRF4, TRAPPC6A, CD7, CHD3, CDKN1A, ADAM12, BLCAP, EFCAB14, C2, TSPAN3, PUM2, FBLN2, BMP7, ATP2A3, BLK, CXCL2, DCAF8,
P2RY13, POLD4, DNAJC4, COL4A3, CAPN3, ADGRB1, ALDOC, URI1, SLC25A46, AASDHPPT, TPD52L2, ARRB2, LINC01565, PLXNA1, CES3, SHB, POLR1HASP, ATP6V1D, CYP1A1, FUBP1, BCR, DNAJC12, PLK1, ZNF84, DNAH17,
EIF2AK1, TOX4, KRT8P12, CISD1, PRDX6, ACTR5, DMP1, CAPRIN1, NPRL3, JMJD6, TCF3, COPB2, EBP, ATP2C1, IL1A, UTP25, CCNP, ZNF93, MYO1F, DUSP4, GGCX, ZYX, ADCY2, PHGDH, AGK,
DBP, CD3G, GUCY1A2, TOP2A, ARRB1, NOP14-AS1, SLF2, ASPN, CACNG2, HCG4, C2CD2, ZSCAN12, CCHCR1, DEGS1, TMCO1, RAB11B, EIF1, ASB1, CD244, ZNHIT1, COA1, CCL5, BAHD1, HUWE1, ADAM5,
POP4, ADRA1A, AFF1, ZMYM2, BCL6, UBE3C, NUP93, ZSCAN16, ADD3, FAM13A, SSTR3, HRH3, FBRS, ZZEF1, CMKLR1, ADAM10, STAT5B, CLEC4M, CD207, SMNDC1, CLINT1, FBXO11, APBB2, CXCR1, CHD7,
CALML3, ATP9A, ARHGEF17, RFX5, ZRSR2, OXCT1, LRCH1, EDA, ADGRE3, DSP, CDK19, MOG, CAPNS1, CAPZB, HLA-DMA, FOXN1, ZPBP, TCERG1, GLOD4, SIKE1, OXA1L, PLOD3, HMG20B, ARHGEF12, ELK4,
CDC14A, CD4, RAB3GAP1, DUS1L, CASP10, GABRR2, ALDOA
